Organism: Homo sapiens
Source: Enrichr library LINCS L1000 Chem Pert Consensus Sigs
Set type: genes differentially expressed after treatment with a drug or compound
Resource: https://maayanlab.cloud/sigcom-lincs/#/Download

Up-regulated or higher (241):
CYP1A1 BCL11A ADAMTS1 CCNB2 SLC1A1 SMAGP MPO LRRC17 MT1F FAXDC2 DNTT TNFRSF11B STK32B SERPINA3 ELF3 MT1X ANXA1 PSMG2 IDO1 JAM3 LRIG1 PID1 MT1M KLRB1 TGIF1
SMARCC1 BLNK PRG2 VEGFA SEC23A TMT1A PDGFRA CSGALNACT1 HMGB2 DEFA6 FOXF1 FERMT2 NUSAP1 UGT2B28 CRIPT CHN1 PTK2 ZBTB18 TFPI2 NME4 EAPP GPRC5B REEP5 SAP30 ADGRA3
MT1H FHL1 LZTS3 MT1G LMAN2L IL7R IGFBP5 NR3C1 CNN1 HSD11B1 FABP6 KIF3B FGF13 TEX10 SLC26A2 ELOVL5 SLC2A3 GPR171 SFRP1 HMBOX1 AK4 CCL19 GNG11 CPA3 SLC10A1
CXCL12 GADD45B ABCC1 CA12 IL6ST MT1HL1 CIAO3 CCR7 IPCEF1 ZNF580 NETO2 HMMR WIF1 BPHL EFEMP2 IQCK ZNF395 LPXN CYP2A6 AMACR TSPOAP1 PLOD2 SYT17 CEACAM6 IL2RG
SMYD2 YES1 GIMAP5 AKAP12 BCAT1 FAM13A ARL6IP1 ST6GAL1 LAMC1 RASGRP1 ALDH1A1 CST7 ADD3 RCN1 PSMB8 SCD HMGCS2 S100A7 SSBP2 SLC25A14 SLC1A3 DHTKD1 RGS1 MRPL40 ATP6V1D
C9 TBC1D4 NMRK1 ID4 MGAM MT2A FAR2 CKS2 SORL1 DIO2 TMEM106B EIF4B CD52 PTTG1 GOLGA8A GLDC MMD CFI RCAN1 SESN1 BTN3A2 TSPAN5 STC1 DRC9 SLC5A6
TARBP1 CCNA1 PAMR1 GSPT1 OFD1 XBP1 CNN3 SRP54 DAXX MYLIP NUP85 ACTG2 ALDH5A1 TMSB15A FKBP11 PRAME YWHAB CRIP1 GLIPR1 PASK NCALD LEPR GYPC TNC LUM
AZGP1 LONP2 ADAM12 TGM2 APOD PDGFC PRP4K SEC62 IL1R1 PELI2 CDH2 HLF ARHGEF6 STC2 DCXR ZNF274 AKT3 EPCAM DIPK1A HILPDA SNX11 NDUFV2 PPARG CLU TFPI
TPSAB1 SRGN CLCN3 ZMIZ2 SPARCL1 TMEM243 ID2 BDKRB1 GPX1 OGA GOLT1B CYTL1 LGALS3 MRTFB PROM1 MGP CUL4B TPSB2 LETMD1 FASN NRN1 SMARCA1 TRIP12 RACGAP1 E2F2
GPM6B COBL DOCK10 TARP CCL17 ATP2B4 HLTF ALCAM CEACAM5 NT5E ARID5B RNASET2 PCCA RRS1 RETN MT1E

Down-regulated or lower (249):
ABCC5 ACKR3 ACTB ADGRF5 ADGRG2 ADGRG6 ADO AHNAK2 AKR1C2 AMDHD2 ANOS1 AOC1 ARG2 ASNS ASS1 AURKB BAD BEX3 BGN BHLHE41 BHMT2 BIRC2 BMP2 BST2 CA2
CALB1 CALCA CALCB CALML5 CAMK2N1 CARD10 CAVIN3 CD36 CD40 CD55 CD93 CDKN1C CDV3 CEBPB CHGB CKM CLGN CLIC5 CLTB COL10A1 COL16A1 COL17A1 COL4A3 COMP COXFA4L2
CTSD CTSE CTSV CTSZ CXCL1 CXCL14 CYB5R1 CYB5R2 CYP26B1 DAPK1 DNAJC6 DNMT3A DPP4 DSC3 DUSP11 DUSP5 DUSP7 EEF1A2 EIF1AY EPHA2 EPS8L2 ETS1 EXT1 FBLN2 FBXO2
FGD6 FGF1 FMO1 FUT1 G0S2 GAPDH GCH1 GNAI1 GPC3 GPR87 GPX3 GSDME GSTM3 GSTT1 HACD3 HOMER3 HOXB6 HOXC6 HSD17B2 HSPA1A HSPA2 HSPA4L HSPA8 IFI27 IFRD2
IGF2BP3 IL1R2 INAVA ITGA8 ITGB4 ITPR3 KAZN KCNK3 KDM5D KLF11 KLF5 KLK5 KLK6 KRT13 KRT14 KRT16 KRT17 KRT19 KRT6A L1CAM LAMA3 LAMB3 LAMP5 LMNA LPCAT1
LYPLA1 MAFB MAP7 MAP7D1 MAP9 MAPK6 MFAP2 MICALL2 MMP10 MSLN MTUS1 MUC5B MXRA5 MYBPC1 NDRG4 NEFH NEFM NFATC3 NOTCH1 NPTX2 NR4A2 NRCAM NSG1 NUAK1 NVL
NXN OLFM1 OLFML2A ORC1 OSBPL10 OSBPL3 P3H2 PAEP PAPSS2 PARP12 PBX3 PCSK1N PDLIM2 PDZD2 PEG10 PGC PHLDA2 PKP1 PLAU PLD3 PLEKHM1 PLK2 PLLP PLPP2 PLXNC1
PLXND1 PODXL POLR2L POLR3G POP5 POSTN PPIF PRDX2 PROCR PSMB2 PSMB4 PSMD4 PTHLH RASIP1 RCAN2 REEP1 RELB RGS3 RHOF RIMS3 RNASE1 RNF19B RPS4Y1 RTN1 RTN2
S100A12 S100A14 S100A2 S100P SEMA3B SERPINB5 SIK1 SIX1 SLC12A1 SLC39A6 SLIT2 SNAP25 SNX10 SOWAHC SPHK1 SPINK1 SPOCK1 SPOCK2 SST STIMATE STMN2 STUB1 SUGCT SUPV3L1 TACC2
TAF9B TAGLN2 TAX1BP3 TES TFF1 TFF2 THBD THBS2 THY1 TMEM176B TMEM70 TNFRSF21 TNNC1 TPPP3 TRAPPC3 TRIB3 TRIM29 TSPAN8 TTN UPP1 USP9Y VPS72 VWF ZBED2

Gene list: Arofylline
